Organism: Homo sapiens
Source: Harmonizome dataset NIBR DRUG-seq U2OS MoA Box Gene Expression Profiles
Set type: drug perturbation
Association: gene-drug perturbation associations by differential expression of gene following drug perturbation
Measurement: gene expression by RNA-seq

Increased expression (4):
- PPDPF (pancreatic progenitor cell differentiation and proliferation factor)
- PGP (phosphoglycolate phosphatase)
- C11orf24 (chromosome 11 open reading frame 24)
- RHOG (ras homolog family member G)

Decreased expression (3):
SPRED2 HMGCR TJAP1

Gene set: CB-68-SP90_1uM
Dose=1uM, Omapatrilat, Angiotensin-I Converting Enzyme (ACE) Inhibitors;Neprilysin (Enkephalinase, Neutral Endopeptidase, NEP) Inhibitors targeting ACE, MME (Novartis, 656629)
Link: https://pubchem.ncbi.nlm.nih.gov/compound/656629
